# Arsenic-Induced Histone H3 Displaces GSE135637 2

Organism: Homo sapiens
Source: Enrichr library RNAseq Automatic GEO Signatures Human
Set type: genes differentially expressed between conditions of a GEO RNA-seq study

Up-regulated or higher (250):
ABHD11, ACD, ACTN1, ADAT3, ADISSP, ADRM1, AGRN, AKT1S1, ALG12, ALKBH4, AMDHD1, ANO8, AP5Z1, ARFGAP1, ARHGDIA, ATAD3A, ATOH8, ATP5F1D, ATP6V0C, AURKAIP1, BBS5, BICRA, BRAT1, BTBD7, C15orf40,
C19orf25, C1orf122, C2CD3, CAMK2N1, CAMK2N2, CAPN1, CBARP, CCDC106, CCDC137, CCDC85B, CCN2, CDC42EP1, CDC42EP2, CDK2AP2, CFD, CHCHD10, CITED4, CKB, CLASRP, CLIC3, COL18A1, COL5A1, CPZ, CRIP2, CRIPAK,
CTBP1, CTXN1, DOHH, DRAP1, DUSP23, EFEMP2, EFHD2, ENG, ENTPD6, EPN1, ESCO1, EVA1B, EXD3, F8A2, FAAP20, FAM110A, FAM157A, FAM174C, FAM20C, FAR2, FBLN1, FBRSL1, FLNA, FMNL1, FN3K,
FNDC10, FOSL1, FOXD1, FSCN1, G0S2, GAL, GAS2L1, GAS6, GMPPA, GOSR1, GRK2, H2AX, HEBP1, HES1, HES4, HHLA1, HLA-DQA1, HR, HSPB1, HTRA1, IER5L, IL17RC, INAFM1, INO80E, INTS1,
IRX1, IRX3, JPH2, KCTD17, KRT17, KRT19, KRT7, KRTAP2-3, L1CAM, LIMS2, LRP3, MAP1LC3A, MAP1S, MAP2K2, MAP3K10, MAP3K11, MAPK7, MED10, MELTF, METRN, METTL21A, MIB2, MIIP, MLST8, MMP24OS,
MTHFD1L, MVD, MYL9, MZT2A, NCLN, NDUFA11, NDUFS7, NELFA, NFIX, NHERF2, NIBAN2, NICOL1, NOP53, NPDC1, NPEPL1, NPPB, NUMA1, OBSL1, PABIR3, PARP10, PAXX, PCSK1N, PCSK7, PDLIM7, PFKL,
PFN1, PHETA1, PHLDA2, PIGL, PLEKHN1, PMEPA1, PNPLA2, POLR2E, PPP1R35, PRAG1, PRKAR1B, PROSER2, PRR7, PSMA7, PTGES2, PTH1R, PTMS, PTPMT1, RAB11B, RABAC1, RABL6, RARA, RBPMS, REXO1, RHOD,
RNASE10, RNASEK-C17orf49, ROMO1, RP11-192H23.4, RTEL1, RTL8C, RUNX1, SAC3D1, SCAF1, SCAND1, SCARF2, SCRIB, SDF4, SF3A2, SFN, SFPQ, SH2B2, SHKBP1, SIAH1, SIGIRR, SIX5, SLC22A20P, SLC25A25, SLC25A6, SLC29A4,
SLC2A4RG, SLC38A9, SLC44A3-AS1, SLC66A2, SLC75A1, SLC7A5, SLX1A, SNRNP70, SPNS1, SPOCD1, SPPL2B, SSNA1, STC2, STK11, TAF6, TAGLN, TBC1D17, TBKBP1, TBX1, TCEA2, TGFBR3L, TIMM13, TIMM23B, TMEM134, TMEM158,
TMEM255B, TOX2, TP53I13, TPM2, TRIM56, TRMT61A, TSPAN10, TSPO, TUBA4A, TUSC1, UBALD1, VEGFB, VWA1, WDR62, WNK2, ZDHHC24, ZDHHC8, ZFHX3, ZFP41, ZFPM1, ZNF358, ZNF414, ZNF428, ZNF579, ZNF787

Down-regulated or lower (250):
ABR, AC005943.2, ACADVL, ACTL6A, ADCY3, ADD2, ADIPOR2, AKAP10, AKIRIN1, AKR1C3, AL513122.2, ALDH3A2, ALKBH5, ANKFY1, AP000275.65, AP1M2, APP, ARHGAP28, ASS1, B2M, B4GALNT1, BDKRB1, BSDC1, BST2, BTN2A2,
BTN3A1, BTN3A2, BTN3A3, BUB1, BUB1B, C1R, C1RL, C1S, C3, CACNB3, CAP1, CBX2, CCDC77, CCDC88A, CDKN2C, CFB, CHRNB1, CKAP2L, CLSTN3, CNTNAP1, COMMD3-BMI1, COPG2, CSRP2, CTSC, DDX5,
DHRS7B, DHX58, DLX4, DNAJC14, DST, DVL2, EFNB3, EIF2AK2, EIF4A2, ELOVL5, ENPP1, EPB41L2, EPOR, ETV5, EXOC7, EXTL2, FAM111B, FAM131A, FAN1, FOXO4, FYCO1, GABBR1, GART, GFPT2, GMPS,
GNG11, GPRC5B, GTF2IP4, H1-0, H3C11, H3C3, HELZ2, HERC2P2, HERC2P9, HERC5, HIP1, HIP1R, HLA-F, HOXB9, ICAM1, IDH1, IFI16, IFI27, IFI44, IFI6, IFIT1, IFIT3, IFNGR1, IGF2R, IGSF3,
IKBKGP1, INSIG1, ISY1-RAB43, ITGA5, ITPR3, JAK1, JUNB, KDM4A, KPNA6, KYAT3, LAP3, LINC02693, MAN2A2, MAP2K4, MARCHF8, MASTL, MBTPS1, MCM4, MED12, MED14, MGME1, MGST1, MICB, MICOS10-NBL1, MINK1,
MKRN2, MMACHC, MMP19, MSH2, MSH6, MT-ND4L, MTCO1P12, MTRNR2L12, MTRNR2L6, MTRNR2L8, MX1, MX2, MYO1D, NAMPT, NBPF10, NCAPD3, NCAPG2, NCOA4, NEO1, NIPSNAP1, NOMO1, NOMO3, NOTCH3, NPC1, NUDT5,
NUP205, NUSAP1, OAS1, OAS2, OAS3, OASL, OLR1, ORC1, ORC3, OSBPL9, PABPC4, PARP14, PBX2, PDGFRB, PDGFRL, PDIA4, PEG10, PERP, PFKM, PLSCR1, PNRC1, POLR2B, POLR3G, PPIAP22, PPP4R1,
PTCD3, PXDN, QRICH1, R3HDM2, RABEP1, RALBP1, RBBP9, RFC5, RIGI, RIMS3, RNMT, RP11-1035H13.3, RP11-326A19.5, RP11-500M8.7, RP11-73M18.2, RP5-864K19.6, RPL17-C18orf32, RSAD1, SAA1, SAA2, SAMD9, SAMD9L, SAT1, SCARB2, SCO1,
SCPEP1, SEC31A, SENP3-EIF4A1, SGCE, SHPK, SINHCAF, SLC39A14, SLC5A6, SLC7A2, SLFN11, SMARCA5, SMG8, SMYD3, SMYD4, SQOR, SRPK1, STAG1, STAT1, STIL, TAB2, TAP1, TAP2, TASOR2, TFB1M, TFRC,
TIMELESS, TM4SF1, TM7SF3, TMEM43, TMEM52B, TNFRSF10B, TNPO2, TP53BP1, TRIM37, TSR1, TSSK3, TUT4, TXNDC12, UBE2E1, USP18, USP34, USP54, VCF1, VPS35, VPS8, WLS, XPO7, XRCC3, XXYLT1, ZMYM4

Study: GSE135637
